Organism: Homo sapiens
Source: Enrichr library RNAseq Automatic GEO Signatures Human
Set type: genes differentially expressed between conditions of a GEO RNA-seq study

Up-regulated or higher (249):
AARS1 ABL2 AC002075.3 AC002075.4 AC012501.3 ADAR ADCY3 AGRN AHCTF1 AL589743.1 ALG1L1P ANKRD52 ANO1 ANTXR1 APMAP ARPC1B ASAP1 ATP6V1C1 AUNIP AURKB B4GALNT1 BCL7A BICD1 BID C1orf216
C1R C5AR1 CBX6 CCDC88A CD200R1L CD276 CDC25B CDC42EP3 CDC6 CDCA5 CEBPB CEP41 CERCAM CHN1 CHST15 CHSY1 CHTF18 CIBAR1 CIP2A CLSPN COL12A1 COL1A1 COL1A2 COL4A1 COL4A2
COL4A5 COL5A2 COL6A3 COLGALT1 CTHRC1 CTSL CXCL1 CXCL8 CYCSP6 DENND5A DMP1 DNM1 DNMT1 DNMT3B DTX3 DUXAP8 DUXAP9 DYRK3 DZIP1 E2F1 ECE1 ECT2 EIF2AK2 EIF5A2 EME1
EMILIN2 ENAH ENPEP EPPK1 EXT1 FADS1 FADS2 FAM89A FCGR2A FCGR3A FHOD1 FMNL2 FNDC3B FOXD1 FOXK1 FOXM1 GALNT18 GNA12 GNGT1 GPR176 HEYL HIGD1AP6 HIP1 HLTF HOMER3
HOXA10 HOXC11 HOXC13 HOXC9 HOXD11 HTR2C IGF2BP2 IGSF1 INHBA INHBB IPO9 ITGA5 KCND2 KIF14 KIF26B KIF4A KLF7 KLHL42 KNSTRN LAMC1 LAMC2 LARP6 LIMK1 LONP1 LOXL2
LPCAT1 LRFN4 LRP12 LUM MACF1 MAD2L2 MAPK12 MCAM MCM2 MCM5 MCM7 MCM8 MELTF MFAP2 MFHAS1 MIIP MMP1 MMP12 MMP9 MORC2 MRGBP MSANTD3-TMEFF1 MSN MSR1 MTBP
MTHFD1L MYBL2 MYH10 MYO5A NAV1 NBEAP3 NCAPH NDE1 NEMP1 NLGN2 NRIP3 NRP2 NRSN2 OR13H1 OR13K1P OSM P3H1 PARP1 PDGFB PDGFRB PELP1 PHLDB2 PI15 PKMYT1 PLA2G7
PLAU PLAUR PLOD3 PLXNA1 POLD1 POTEE PPFIA1 PTK7 PTP4A3 PXDN PYCR2 QRSL1P1 QSOX2 RAB11FIP3 RAD54L RFC4 RNF175 RP11-174O3.3 RP5-1059H15.1 RPL39L RUVBL1 SDK1 SEMA4F SERPINE1 SERPINH1
SH3PXD2B SHOX2 SIX1 SIX4 SLC41A1 SNX10 SOCS1 SOCS3 SPAG5 SPINDOC SPOCK1 ST3GAL2 STC1 STC2 STIL STK3 STX1A SYDE1 SYT1 TAF6 TCOF1 TEAD2 TEAD4 TGFB2 TGFBI
THBS1 THY1 TLR2 TMEM132A TMEM158 TNC TPX2 TRAF3 TREM1 TRIO TTI1 TTYH3 TUBB3 TYMP UBE2C UHRF1 WDR54 WDR62 WDR72 WDR81 ZFP64 ZFTA ZNF496 ZNF532

Down-regulated or lower (250):
ALAD, RELCH, HSD17B4, GCOM1, CYP2J2, CCNI, GPX3, TMEM9B, ACADM, FCHO2, EPHX2, CRYBG1, SLC35C1, MAL, PDHB, DEGS2, SLC25A23, OCLN, C1orf116, ZBTB5, NCOA2, ZNF57, AFF4, COXFA4L3, GGT6,
CAST, MAGI3, CLTB, RAB3D, RAB25, INPP1, CHMP2B, CERT1, MBNL3, MGST2, HYCC2, RAB11FIP1, EPS8L1, CIPC, JAK2, MYO5B, ETFDH, ZNF654, RNF141, EPS8L2, SERPINB1, RAB11A, EEF1A1, STK39, SMDT1,
SPAG16, ADIPOR2, ROR1, MPP7, ARHGAP27, CYP4F12, CNGA1, CALCOCO2, PYM1, NIPAL1, CPEB3, ABHD14B, IL18, SAR1B, VPS4B, NUCB2, SMPD2, KGD4, PDLIM5, WWC1, ALDH9A1, TCAIM, USP54, MAPK3, CAB39L,
SH3BGRL2, SFTA2, PLCD1, STX19, MALL, ABCA5, DMXL1, STRADB, EXOC1, HIBCH, SPATA18, BLVRB, CRB3, CHP1, ACOX3, PBRM1, PDCD4, CLCN3, EXPH5, LNX1, CCDC186, RIOK3, MKRN2OS, LNPEP, SLC6A4,
OXCT1, UBL3, CCDC12, APPL1, ARHGEF12, ARHGAP32, SNX16, CD24, MAL2, LMO7, LRRFIP2, ANKRD22, HIGD1A, SCIN, OTOP3, COX7C, RPL14, ZNF823, ATP5PO, SDCBP2, RHOA, PTK6, GDPD3, SMIM14, RAB5B,
MTMR10, TDRD3, TP53I3, ACAA1, GAB1, BLNK, RBM47, DENND2D, MPC1, SERAC1, ERBB2, ACP3, FAM3D, IL17RC, PRKAR2A, ACOX1, CLINT1, SORT1, RPL3, FAM3B, TTC22, ELOVL6, ATOSA, BLOC1S1, PFKFB2,
HMGCR, CCDC6, USO1, MGLL, QARS, MXD1, NKAPD1, ZDHHC13, STK24, TMEM45B, PAIP2B, PHACTR2, SNX24, RDH13, RPL15, SMAP1, FAR1, FAM135A, RPL29, GALNT12, EEF1B2, STX12, VPS37B, AFDN, CPEB2,
TJP3, FUT3, DOP1B, SNX9, SCP2, PCCA, EDN3, USP6NL, PIAS1, STXBP5, ASB8, RDH12, SHMT1, AK3, CDS1, ADIRF, AZI2, HSDL2, MACO1, PPM1K, PRSS3, MYZAP, ANO10, CDKN2B, ANXA11,
BICDL2, NAAA, CWH43, CES2, CCNG2, AGFG2, NMRK1, GPD1L, TMOD3, RALA, EIF4E3, ALKBH7, ABLIM1, CRACDL, SECISBP2L, ISOC1, SYTL4, STN1, SHROOM3, SMIM5, HPGD, RAB5A, SCNN1B, PAQR8, ZFAND2B,
PSCA, CTNNA1, MINDY1, SIRT7, TPT1, C6orf132, FUT6, SMAGP, CYP2R1, ZNF844, KAT2B, PDCD6IP, LGALS3, TMEM161B, ITPR2, HEBP2, UFL1, CMAS, SH3GLB2, KIAA0232, PEBP1, ZDHHC21, ESRP2, CUL3, TEC

Set: Lincrna Heres Epigenetically Esophageal GSE130078 1
Study: GSE130078
